# CPC009 PC3 24H-BRD-K46681113-10.0

Organism: Homo sapiens
Source: Enrichr library LINCS L1000 Chem Pert
Set type: genes differentially expressed after treatment with a drug or compound
Resource: https://clue.io/

Up-regulated or higher (45):
- ABL1 (ABL proto-oncogene 1, non-receptor tyrosine kinase)
- ADAMTS8 (ADAM metallopeptidase with thrombospondin type 1 motif 8)
- ADCY9 (adenylate cyclase 9)
- ANKRA2 (ankyrin repeat family A member 2)
- APMAP (adipocyte plasma membrane associated protein)
- ARHGAP11A (Rho GTPase activating protein 11A)
- ARID4B (AT-rich interaction domain 4B)
- ATOSB (atos homolog B)
- ATP2B1 (ATPase plasma membrane Ca2+ transporting 1)
- BATF (basic leucine zipper ATF-like transcription factor)
- CBFA2T2 (CBFA2/RUNX1 partner transcriptional co-repressor 2)
- CDC14B (cell division cycle 14B)
- CEP76 (centrosomal protein 76)
- CFAP45 (cilia and flagella associated protein 45)
- CHRDL1 (chordin like 1)
- CLCN7 (Cl-/H+ antiporter 7)
- CLTA (clathrin light chain A)
- CPD (carboxypeptidase D)
- DLGAP4 (DLG associated protein 4)
- DPYSL4 (dihydropyrimidinase like 4)
- DSG2 (desmoglein 2)
- ENPP1 (ectonucleotide pyrophosphatase/phosphodiesterase 1)
- EPHA3 (EPH receptor A3)
- FBXO9 (F-box protein 9)
- GM2A (ganglioside GM2 activator)
- GMNN (geminin DNA replication inhibitor)
- GNB5 (G protein subunit beta 5)
- IGF1R (insulin like growth factor 1 receptor)
- INO80B (INO80 complex subunit B)
- INTS9 (integrator complex subunit 9)
- KRT4 (keratin 4)
- LAMP2 (lysosome associated membrane protein 2)
- LY75 (lymphocyte antigen 75)
- NAXD (NAD(P)HX dehydratase)
- NCR1 (natural cytotoxicity triggering receptor 1)
- NOTCH1 (notch receptor 1)
- OSBPL7 (oxysterol binding protein like 7)
- PLCE1 (phospholipase C epsilon 1)
- PSMD10 (proteasome 26S subunit, non-ATPase 10)
- PTGES (prostaglandin E synthase)
- SHTN1 (shootin 1)
- TBC1D1 (TBC1 domain family member 1)
- TGFB1 (transforming growth factor beta 1)
- TMEM230 (transmembrane protein 230)
- ZNF407 (zinc finger protein 407)

Down-regulated or lower (5):
ACSBG1, BRD4, DPY19L2P2, FAM120A, TOR1A
